Gene list: ZNF8
Species: Homo sapiens
Database: Harmonizome dataset CM4AI KOLF21J CRISPRi Gene Perturbation Atlas
Description: zinc finger protein 8.  (NCBI Entrez Gene Database, 7554)
Set type: gene perturbation
Association: gene-gene perturbation associations by differential expression of gene A following perturbation of gene B
Measurement: gene expression by RNA-seq

Increased expression (245):
TRIM60, PDYN, KRT23, UPB1, SIRPB2, CSTL1, DSG3, XCL1, TNFSF13, GYPB, GPR20, SCGB3A1, TXNDC2, PRICKLE4, ZNF99, PRLHR, CFHR4, FAM90A26, ENPP6, COL20A1, VCX2, LRRD1, MS4A4E, CD19, TRPV6,
DEFB124, GALP, NFE2, CD34, MS4A10, NRGN, DKK2, ASCL2, FOXG1, KCNK15, ZPLD1, FXYD3, RBP4, BTBD16, MEIKIN, MAGED4, NPIPA8, B3GNT6, PRDM13, ACY3, THEMIS, SLC10A2, EPHB3, FGF5, OR10G3,
ADAMTSL4-AS2, H1-6, GIPC3, PTH1R, GBP4, C3AR1, HTRA4, DNAAF1, PDC, SRPK3, DOK7, VSIR, CCDC9B, HTD2, LRRC8C-DT, FAM246C, LOC124903372, H3C13, AKR1C8, H2BW1, H3-4, ODAPH, GARIN1A, WDR97, MYL10,
TSPAN1, CREB3L3, PGC, NHLRC1, OVOL3, DMBX1, C1orf162, LRIT3, OR2AT4, IDO2, ANXA13, PIWIL1, S100B, CELA2A, OR52E4, VSIG2, ABCA9, CLEC6A, CCDC42, LRRN4CL, IL16, OR10AG1, PLEK2, TIMD4, HPR,
ADRA1B, PPP1R14D, HAVCR1, CALHM2, ERICH6B, DLX3, CAMK2B, PRSS33, NT5C1B, DAW1, PRSS2, IBSP, PIH1D2, CST7, LHX5, CSTA, CLDN34, DCT, MAGED4B, SIGLEC15, SIGLEC11, ANKRD20A1, KLK15, C20orf144, MDGA1,
ASTL, SPATA9, COX7B2, WNT7B, URAD, CALR3, MESP1, SLC17A8, ANKRD53, LRRC3, COXFA4L3, APOC4, CYTH4, RFPL1, OR13G1, KIF4B, ACSM1, RIIAD1, TMIGD2, PRAM1, RNF222, FGF10, PDK4, TRIM15, COL22A1,
CHAT, CD86, ITGAD, SNTN, GRAPL, SCGB1A1, PHGR1, LRRN4, LGALS12, C1orf105, TSPAN19, CCDC154, PCDHGB4, POU4F1, KCNA2, STAB1, KRT17, CMTM5, ZMYND10, ESPNL, CASQ1, SMYD1, CYBB, PRPF19, RHOBTB1,
NAT2, PAQR6, MAD2L2, ZBTB12, ENPP4, IZUMO1, CHCHD5, FCRLB, SH3GLB2, NOP10, PPP1R42, FOXL2NB, METTL6, TPT1, UBALD2, PRDX3, RPS18, YRDC, FADD, ATP5F1E, COL18A1, EPHA7, MTSS2, CD63, METAP1,
KCNS1, RRAS, SNX8, EPHA1, LDHB, TMEM185A, ZC3H12A, RASGRF1, PSKH1, ADCY10, ACVRL1, ATP6AP1, RPS3A, ELOVL2, PAM16, PCDHGA7, GNPTG, RPS2, C9orf85, STX16, F12, WASHC2C, TENT5B, RPS26, HNRNPD,
SNX30, RPL10A, ZC3H8, SALL2, CEP126, ALDH9A1, SCAF1, IGF2R, CDC16, PIM2, TMEM179B, DNAJA1, MAVS, RNF123, FAM76A, ISOC2, SEMA4A, GALNT14, PLIN2, LEKR1

Decreased expression (114):
LCN10, TTC36, CD48, LOC114841035, MFSD6L, FOXP2, BBS9, ARMC12, SYT15, PARVG, ATXN7L3B, MMP12, TMEM215, GMFG, CCDC110, ALDH8A1, RNASE9, WAS, OVGP1, FPR1, IRX3, IRF8, GOLGA6A, FLRT3, TPPP2,
DNAAF8, P2RX1, NTN5, TEX19, SPDYE10, ERFE, CD27, BMP2, TMEM139, C2CD4B, ZC3H11C, RELN, TSPAN8, CFAP61, TMEM79, ZNF43, ZNF41, BABAM2, ZNF397, INTS7, ZNF730, TNFAIP2, PREX2, YIPF6, NAPB,
GABRR2, ZNF652, CAMKMT, COBL, PLEKHD1, SSBP3, CKAP5, CFAP300, NUB1, ITGA6, SKA3, CEP128, MAFK, SCTR, PDE6G, ZFP57, GSG1L, THADA, SLC7A14, NLRC5, CXCL17, ANKS1B, H1-5, NR4A1, PSMC6,
CEBPB, USP10, ZNF311, WASHC1, SEC14L2, LGR4, ZNF578, CD36, FLI1, NSUN7, SYCE3, SLC9B1, COL24A1, FRMD6, COL4A2, DNAJC25, SPC24, PACRGL, ZNF799, XRCC6, ZMAT4, ROCK2, SAMD10, RPS6KA5, SYT16,
IGBP1, GRAMD2B, HACL1, BEND6, MRAS, HSCB, CEP68, SPDYA, BTD, CHD9, NBPF14, SLC24A4, ZIC1, NXN
